Organism: Homo sapiens
Source: CM4AI KOLF21J CRISPRi Gene Perturbation Atlas, Harmonizome

Up-regulated genes (204):
PRSS55, PCDH9, PDE10A, FAM90A1, MB, TMIE, PPDPFL, TIMM13, KCNK15, PVRIG, PPP2CA, SERPINA5, MYO16, SERTM2, BTBD16, POTEF, ASCL1, CCDC158, KY, MEIS1, H4C15, TEKTIP1, PRR29, TFEB, NOTCH2NLR,
FGL2, CEACAM21, GRM4, GNAT2, VSTM5, C5AR2, P2RY2, GLRA3, TACSTD2, TKTL1, CD22, SPATA31H1, ZNF436, ZHX3, LRG1, OR56A3, NUP93, CAMK2A, PHOSPHO2, VPS50, TBX1, RIIAD1, ATP6V0D2, CLDN9, APOBEC3A,
TBX3, C1QTNF9B, ANKRD34C, RPL15, GPR12, RNF144B, GRIN3A, ABCA4, SERPINE3, SLC36A1, ATP1A4, SMKR1, WNT3A, NME5, VSNL1, C9, TMPRSS13, MISP, AKR1C2, PCDHGB2, RPS27L, CD70, MTCH2, CARD18, CRYGN,
DUSP9, SLC60A2, NPM2, EDRF1, PSPH, KCNMB1, DNAH10, TTC21B, GABRA1, ABCA13, ITGBL1, ATP5MF, FAM216B, HTR3E, OR2AT4, SYCP3, COG1, PLXNB1, LOC124900192, HSDL2, GRHL3, CXorf49C, CHIT1, EFCAB3, COX19,
TGM1, LRRN4, GPR22, TMEM31, NRAS, GPR37L1, CLDN2, PRRT4, ACAD8, PEX14, ASB5, SPATA22, WNT7B, TMEM204, CIMAP2, LRRC71, PCDHGB1, FAM135B, HLA-G, ERMN, VWC2L, ACKR2, ERVV-2, SYDE2, SPATA9,
AQP6, ST6GALNAC2, OCEL1, SLC16A11, TMEM72, CFAP299, TEX48, SRPX, DENND2D, IGIP, HLA-DMB, MTMR11, PSMC3, IZUMO4, TEX13C, MAPK8IP2, ANGPTL6, STING1, TRAT1, PADI1, TMEM69, CFHR3, OR51I2, ADGRA1, CNTNAP4,
BLM, SCIN, CACNA1H, GALR3, NPIPB15, CCDC83, MSANTD1, WNT4, SHLD3, STRA6, CHI3L2, TREX2, TBP, GYS2, GPR149, AZGP1, PRAP1, PERM1, LIN28B, SLC9C2, PDZD9, GPR83, TGM3, NHLRC4, OPRD1,
AP1S3, MITF, ADRB1, CAB39, CYP4F12, CXCL1, KCNK7, ABCA10, OTOP2, AEBP2, SSTR5, PLET1, CFAP97D2, CHST2, SLC10A2, CNTN3, MGARP, COL6A5, ADGB, WNK4, STMN4, TLCD1, LRRC34, ASGR2, C17orf107,
ADAM20, ANGPT1, TOPAZ1, KAZALD1

Silenced gene: LZIC
